Organism: Mus musculus (genes given as human orthologs)
Source: Harmonizome dataset RummaGEO Gene Perturbation Signatures
Set type: gene perturbation
Association: gene-gene perturbation associations by differential expression of genes across RNA-seq samples from NCBI GEO
Measurement: gene expression by RNA-seq

Increased expression (241):
ACAA2, ACADL, ACSM1, ADH7, ADORA1, AGXT, AKT2, AMBP, AP2S1, APCS, APOA1, APOA2, APOA4, APOA5, APOC3, APOC4, APOF, APOM, ARPC1B, ARPC3, ARPP19, ATP5MK, ATP5PO, B2M, BAAT,
BET1, BHMT2, BPIFB3, BPIFB6, C14orf119, CALM1, CAPNS1, CCDC42, CDC42EP5, CDH2, CES3, CGREF1, CGRRF1, CHMP2A, CHRNA3, CHRNA5, CIDEA, CISD3, CMYA5, COA6, COA7, COL1A1, COMMD1, COMMD9, COX19,
COX7A1, CPB2, CPN2, CPT1B, CREB3L3, CSPG4, CSRP3, CTSK, CXCL14, CYP2U1, CYP7A1, DCTPP1, DEF8, DEPTOR, DIPK1B, DMGDH, DNAJC15, DPT, DTL, ECH1, EDF1, EIF2S2, EVA1B, EYA4, F13B,
FABP1, FABP2, FBLN7, FGB, FGG, GALR1, GDF5, GPR135, GPR156, GRPEL1, GSTK1, GSTT1, H3-3A, HAMP, HCFC1R1, HGD, HIGD1A, HIGD2A, HIPK2, HJV, HOXA10, HOXC10, HOXC9, HPX, HSD17B6,
HYCC2, IDH2, IFI27L2, IFI35, IL36R, ITIH1, ITIH3, KCNK2, KCNK3, KLKB1, KNG1, L3HYPDH, LECT2, LHX8, LLPH, LMOD2, LTC4S, MAB21L1, MAP1LC3A, MAP2K2, MAP2K3, MBL2, MCM10, MFNG, MICOS10,
MLIP, MOCS2, MPZ, MRPL18, MRPL27, MRPL4, MRPL40, MRPL54, MRPL57, MRPL58, MRPS14, MRPS25, MRPS6, MTRES1, MTX2, MYF6, MYL2, MYL4, MYOM3, NAA38, NAP1L5, NDUFA11, NDUFA8, NDUFB2, NDUFB6,
NDUFC1, NDUFS8, NEDD8, NEURL2, NIM1K, NNMT, NREP, NRG4, NRN1, NTM, OPTN, OTC, OTOP1, OTUB1, PAQR4, PAQR9, PCDHB15, PCOLCE, PELO, PFDN1, PFDN6, PHLDA3, PIGR, PIN4, PLPPR4,
PMEPA1, PMM1, PPP2R5A, PRADC1, PRDX5, PRODH2, PSMA2, PSMA4, PSMB10, PSME2, PTGER3, PTMS, RAB34, RAD51D, RBM3, REX1BD, RILP, RPL3, RPS6KA5, RSRC1, S100B, SAA4, SDHAF3, SEC61B, SERPINA6,
SERPINF2, SERPINI1, SGPP2, SHOX2, SIX1, SLC17A3, SLC22A3, SLC25A20, SMIM20, SMIM36, SOD2, SRM, TBCB, TBX15, TBX21, THY1, TIMM22, TLE5, TMED5, TMEM126A, TMEM205, TMPRSS6, TMSB10, TPGS1, TRAPPC3,
TRPV1, TSEN34, TXNL1, U2AF1L4, UGT3A1, UNC119, UPB1, URAD, UROC1, VAPA, VAT1L, VPS28, XIRP2, ZCRB1, ZFHX4, ZNF467

Decreased expression (208):
MSL2, DYNC1I1, FOLR1, KCNG1, IL22RA1, ZGPAT, LMOD1, CMTM2, ADGRG1, TMEM232, LRRC43, SLC17A7, SYT8, FOXJ2, AGR3, ADGRG2, DDX5, OXR1, MYLK3, WNT2B, MROH2A, CCBE1, ZNF365, MMP24, KMT2D,
COL4A6, INPP5D, FBXO41, GPR20, CTSC, NNT, WNT7B, PDE3A, FSAF1, GPR31, FAM170B, SUSD1, ITK, TEX35, PHF1, ARHGAP10, CEP131, SPOCK2, ITGA3, GREM1, TRIM26, MMD2, EPS8, TAOK2, YTHDC1,
SH3RF1, FGFR3, IL17C, NMB, MAN2A2, RLN3, CLN6, FNDC9, ABHD14B, DRC4, MUC16, TBX2, ACVR1, TP53BP1, STEAP2, LRRC8C, COL6A6, SH3RF2, SFRP1, BICRA, AKNA, MAP3K14, NPAS1, TMIE, ACE,
SORCS1, FGF8, MYH11, CHAMP1, GIT1, NBEAL2, HDGFL3, LENG8, ISM1, CLEC4E, ZCCHC8, VWA3A, SAMD14, RIBC2, THBD, RYBP, RFX1, SLPI, ABCC5, CACNA1C, RSPH14, CAPN13, EPYC, CHST4, MCF2L,
IFT122, FAM180A, MYL9, VAMP1, DDX17, NR5A1, SSH3, TEKTIP1, KCNE4, ST3GAL1, ANKS3, REXO1, AQP5, SPEN, ARC, KCNC3, TDRD12, BHLHE22, CYP1B1, TSHZ2, MLLT6, DAAM2, RDM1, SHISA9, ADAMTS19,
PYROXD2, CREBZF, ILF3, AZIN2, MFSD12, ITPRIP, KLHL21, ADGRG3, GAS6, CTDSPL2, NDP, UPK1B, ARHGAP27, WDR72, CIMIP2A, GAD1, STX1B, NOTCH1, COL4A5, GTPBP2, MAML1, AGT, TBC1D2, IRAG1, USP11,
SUSD6, BCL7A, SF3B3, PABPC1L2B, PYGB, SLC6A4, ARHGDIG, GPR162, UBA2, STAB1, FMOD, RBM44, NCOA5, TMEM114, SIK3, KLF4, ZCCHC14, ATXN2L, MSLN, MAP3K12, NR1H2, GREB1L, DAPK1, USP43, NKAIN4,
BLACAT1, FASLG, EFNB1, VIT, ADAMTS4, ALX1, B4GALT4, RAPGEF3, GAS1, ANKMY1, CRB2, C2CD4A, DKKL1, POM121C, SERTM2, ZFP36L1, MAP4K2, SETD1A, UNC5CL, CLSTN1, SELENOV, BPIFB1, STARD8, HKDC1, SHISAL2A,
FMO3, PDK3, PTPRQ, FNBP1L, PENK, GNB4, VAMP2, TEX26

Set: GSE213632_1_v_5_acod1_mouse
ewat wt nd strain c57bl/6n normal chow diet time 16 weeks sex male vs iwat ko hfd strain c57bl/6n acod1 / high fat diet time weeks sex male (RummaGEO, )
Study: GSE213632
Link: https://rummageo.com/term-search?q=GSE213632
